FLI1 KD HUMAN GSE27524 CREEDSID GENE 1600 UP
Homo sapiens, ChEA3 benchmark signatures

Content: genes that go up after a single transcription factor is knocked out, knocked down or overexpressed (GEO study)

Genes (386):
A2M, ABCA8, ABHD4, ACTG2, ADGRL2, ADM, ADRB2, AHNAK2, ALDH1A3, ANGPT1, ANOS1, ANXA4, AQP1, AREG, ARHGAP29, ARHGAP44, ARMCX1, ARSJ, ATP10D, BACH2, BBOF1, BBOX1, BGN, BHLHE40, BMP5,
BNC2, BTG1, C1R, CA12, CALCOCO1, CALHM2, CAMK2N1, CCL2, CCNG2, CCPG1, CD44, CD59, CD9, CDC42EP3, CDH13, CDH2, CEMIP, CFI, CHPF2, CHRNA9, CHST15, CHST2, CLIP3, CLU, COL11A1,
COL15A1, COL18A1, COL1A1, COL1A2, COL3A1, COL4A1, COL4A2, COL5A1, COL5A3, COL6A2, COL6A3, COLEC12, CORO2B, CPE, CRABP1, CRABP2, CRELD1, CRISPLD2, CRYAB, CSGALNACT1, CTSB, CTSF, CTSO, CUL7, CXCL12,
CXCL14, CXCL8, CYP1B1, CYTL1, DAAM2, DACH1, DACT1, DCHS1, DCN, DDIT4, DENND2B, DKK1, DLK1, DPYD, DPYSL3, DRAM1, DSP, EDN1, EDNRA, EFEMP2, EHD2, EHD3, EMP1, ENC1, ENDOD1,
EPAS1, EPS8, ETHE1, F2RL1, F2RL2, FAM110B, FAM114A1, FAP, FAR2, FBN1, FGL2, FHL1, FILIP1L, FOS, FOXC1, FOXO1, FRMD4A, FUT8, FZD7, GAA, GAP43, GAS2, GAS7, GATA6, GBE1,
GBP2, GEM, GFPT2, GPNMB, GPRC5A, GPX3, GRN, GSDME, GSN, GUCY1A2, GUCY1B1, HEBP2, HEG1, HEY1, HGF, HMGCL, HTRA1, IER3, IFI44L, IFITM1, IGFBP2, IGFBP3, IGFBP5, IGFBP6, IGFBP7,
IL33, IL7R, INHBE, IRF9, ITGA1, ITGA2, ITGA4, ITGAV, ITPR1, JAM2, JUNB, KCNMB4, KCTD12, KDELR3, KDR, KIF5C, KIFAP3, KLF3-AS1, KLF5, KLHL24, L1CAM, LAMA4, LAMA5, LAMC1, LARP6,
LEFTY2, LGALS3, LHFPL2, LIF, LINC00312, LIPA, LMCD1, LMO2, LOX, LOXL2, LPL, LRP1, LRP10, LRRC17, LRRC32, LTBP1, LTBP2, LTBP3, LXN, LYPD1, MAGED2, MANBA, MAP3K7CL, MARCHF3, MATN2,
MEF2C, MFAP4, MGLL, MGP, MICAL1, MIR22HG, MME, MMP10, MMP2, MTUS1, MVP, MXD4, MYLIP, MYLK, MYO6, MYOF, NBL1, NDRG1, NEDD9, NEFL, NES, NID1, NID2, NLRP1, NNMT,
NR3C1, NR4A2, NRP1, NT5E, NUAK1, NUPR1, OAS1, OLFML2A, OLFML2B, OPTN, ORAI3, OSMR, P3H2, P3H4, P4HA2, PAMR1, PAPSS2, PCOLCE, PCTP, PDGFRA, PDGFRB, PDGFRL, PDLIM1, PDLIM3, PDP1,
PDZD2, PDZRN3, PHLDA1, PID1, PIM1, PKNOX2, PLAT, PLAU, PLK2, PLSCR4, PMP22, PNRC1, POLD4, POSTN, PPFIBP1, PPIC, PPP1R3C, PRG4, PRL, PRSS23, PTGS2, PTN, PTPRE, PTPRO, PTX3,
RAB27A, RAI14, RASL11B, RFTN1, RGS16, RGS20, RGS4, RHOBTB1, RHOC, RIN2, RNASE4, RNASET2, ROBO1, ROR1, RPS6KA2, RPS6KA5, RTN1, S100A10, S100A2, S100A3, S100A4, SASH1, SAT1, SCRG1, SDC2,
SEC14L2, SELENOP, SEMA3A, SEMA3C, SEMA6A, SEMA6D, SERPINE1, SERPINF1, SERPING1, SH3BP5, SIGLEC15, SLC12A8, SLC14A1, SLC17A5, SLC22A4, SLC5A3, SMAD3, SNAI2, SNED1, SNX7, SOBP, SORBS2, SORL1, SOX9, SPARC,
SPARCL1, SPATA20, SPOCK1, SPP1, SPRY1, SPRY2, SRPX, STC1, STK32B, STON1, SULF1, SUSD5, SVIL, SYNE3, SYNGR3, SYNPO, SYT11, TACC2, TAGLN, TDO2, TENM3, TFAP2B, TFPI, TFPI2, TGFB1I1,
TGFBI, TGFBR2, TGFBR3, THBS3, THSD7A, TJP2, TLE1, TMEM100, TMEM45A, TNFAIP3, TNFSF15, TNFSF18, TNFSF4, TNIK, TNS3, TP53I3, TPM1, TPST1, TRAM2, TRIL, TRIM62, TRPS1, TSC22D1, TSPAN5, UBE2H,
UBE2L6, UPP1, VCAM1, VCAN, VLDLR, WIPI1, WNT5B, WWTR1, ZCCHC24, ZFHX4, ZFP36
